CPC012 VCAP 24H-BRD-K61776140-10.0
Homo sapiens, Enrichr library LINCS L1000 Chem Pert

Set type: genes differentially expressed after treatment with a drug or compound
Resource: https://clue.io/

Up-regulated or higher (28):
ADH5, ADSL, AFTPH, APBA1, ARIH1, ATP2B1, C1orf35, CDKN2D, CNKSR1, CREBBP, CRHR1, CYP2R1, DMWD, DPYSL4, EXO5, GTF2F1, JMJD7, JPT2, KIF15, MVB12B, NPRL3, QKI, RBM15B, SNCA, SOS2,
TM4SF1, ZWINT, ZXDB

Down-regulated or lower (32):
OXCT1, BMP1, CRYBB1, MYL9, ACTR5, PRKACA, CCNC, DAXX, CNOT4, CCL19, CHIC2, P4HA2, CMA1, GABRG2, ODR4, TGFBR2, DNAH3, DPY19L2P2, ZNF83, CDC27, KIFBP, CPOX, ZNF91, ZNF862, ZNF821,
TIMM17B, ARAP3, IARS2, BAD, AMD1, DUSP3, GRK3
